Temuterkib_KATO III
Homo sapiens, Harmonizome dataset Tahoe Therapeutics Tahoe 100M Perturbation Atlas

Temuterkib perturbation in KATO III cell line (Tahoe Therapeutics)

Set type: drug perturbation
Association: gene-drug perturbation associations by differential expression of gene following drug perturbation
Measurement: gene expression by RNA-seq

Increased expression (100):
- LMO7 (LIM domain 7)
- CEACAM5 (CEA cell adhesion molecule 5)
- VEGFA (vascular endothelial growth factor A)
- B2M (beta-2-microglobulin)
- MAML2 (mastermind like transcriptional coactivator 2)
- ASPH (aspartate beta-hydroxylase)
- POTEF (POTE ankyrin domain family member F)
- HSP90AA1 (heat shock protein 90 alpha family class A member 1)
- EZR (ezrin)
- GMDS (GDP-mannose 4,6-dehydratase)
- ANXA1 (annexin A1)
- APLP2 (amyloid beta precursor like protein 2)
- FAT1 (FAT atypical cadherin 1)
- PPP1R15A (protein phosphatase 1 regulatory subunit 15A)
- CDK6 (cyclin dependent kinase 6)
- MYH9 (myosin heavy chain 9)
- TMC5 (transmembrane channel like 5)
- HSP90AB1 (heat shock protein 90 alpha family class B member 1)
- MBNL2 (muscleblind like splicing regulator 2)
- PTPRK (protein tyrosine phosphatase receptor type K)
- SPTBN1 (spectrin beta, non-erythrocytic 1)
- DSPP (dentin sialophosphoprotein)
- SYNE2 (spectrin repeat containing nuclear envelope protein 2)
- MACC1 (MET transcriptional regulator MACC1)
- SEPTIN9 (septin 9)
- DOCK5 (dedicator of cytokinesis 5)
- IMMP2L (inner mitochondrial membrane peptidase subunit 2)
- LCN2 (lipocalin 2)
- RNF213 (ring finger protein 213)
- PKM (pyruvate kinase M1/2)
- ENO1 (enolase 1)
- AKAP13 (A-kinase anchoring protein 13)
- KRT18 (keratin 18)
- TPM3 (tropomyosin 3)
- GDA (guanine deaminase)
- BCL2L1 (BCL2 like 1)
- MYO1E (myosin IE)
- HSPA8 (heat shock protein family A (Hsp70) member 8)
- ANXA2 (annexin A2)
- TNIK (TRAF2 and NCK interacting kinase)
- YAP1 (Yes1 associated transcriptional regulator)
- ITGA6 (integrin subunit alpha 6)
- HNRNPA2B1 (heterogeneous nuclear ribonucleoprotein A2/B1)
- CEMIP (cell migration inducing hyaluronidase 1)
- KRT8 (keratin 8)
- ZSWIM6 (zinc finger SWIM-type containing 6)
- MYOF (myoferlin)
- HNRNPA1 (heterogeneous nuclear ribonucleoprotein A1)
- MBNL1 (muscleblind like splicing regulator 1)
- PDLIM5 (PDZ and LIM domain 5)
- DST (dystonin)
- LPP (LIM domain containing preferred translocation partner in lipoma)
- SLC2A1 (solute carrier family 2 member 1)
- RUNX1 (RUNX family transcription factor 1)
- SRRM2 (serine/arginine repetitive matrix 2)
- NEDD4L (NEDD4 like E3 ubiquitin protein ligase)
- EFNA5 (ephrin A5)
- SIK3 (SIK family kinase 3)
- EIF4G1 (eukaryotic translation initiation factor 4 gamma 1)
- SMAD3 (SMAD family member 3)
- RPS3 (ribosomal protein S3)
- RPS12 (ribosomal protein S12)
- RASEF (RAS and EF-hand domain containing)
- VMP1 (vacuole membrane protein 1)
- SLTM (SAFB like transcription modulator)
- EIF4A2 (eukaryotic translation initiation factor 4A2)
- RRM2 (ribonucleotide reductase regulatory subunit M2)
- NCEH1 (neutral cholesterol ester hydrolase 1)
- LOC102724023 (glutamine amidotransferase class 1 domain containing 3B)
- UBASH3B (ubiquitin associated and SH3 domain containing B)
- EHBP1 (EH domain binding protein 1)
- GULP1 (GULP PTB domain containing engulfment adaptor 1)
- SET (SET nuclear proto-oncogene)
- TJP1 (tight junction protein 1)
- EEPD1 (endonuclease/exonuclease/phosphatase family domain containing 1)
- KLF5 (KLF transcription factor 5)
- AREG (amphiregulin)
- EEF1G (eukaryotic translation elongation factor 1 gamma)
- MCU (mitochondrial calcium uniporter)
- CYP3A5 (cytochrome P450 family 3 subfamily A member 5)
- FTH1 (ferritin heavy chain 1)
- RPS17 (ribosomal protein S17)
- LDHA (lactate dehydrogenase A)
- OSBPL10 (oxysterol binding protein like 10)
- NFE2L1 (NFE2 like bZIP transcription factor 1)
- EEF2 (eukaryotic translation elongation factor 2)
- MTUS1 (microtubule associated scaffold protein 1)
- TXNRD1 (thioredoxin reductase 1)
- MACF1 (microtubule actin crosslinking factor 1)
- GCLC (glutamate-cysteine ligase catalytic subunit)
- PLEC (plectin)
- SPDYA (speedy/RINGO cell cycle regulator family member A)
- COBL (cordon-bleu WH2 repeat protein)
- NAB1 (NGFI-A binding protein 1)
- EDN1 (endothelin 1)
- ATXN1 (ataxin 1)
- SMC1A (structural maintenance of chromosomes 1A)
- DNAJC5 (DnaJ heat shock protein family (Hsp40) member C5)
- CUX1 (cut like homeobox 1)
- EIF3A (eukaryotic translation initiation factor 3 subunit A)

Decreased expression (100):
HSPA5 H1-0 NPSR1 PDIA4 TPT1 GARS1 KDM3A HSP90B1 PDIA3 GAPDH AGR2 ANLN ARL6IP1 HSD17B12 CEACAM6 IARS1 RAB1A RRBP1 AHNAK ZFAND3 TNFRSF10B WDR45B GFPT1 DLG1 STAU1
PTMA ZNF292 SCD CD2AP SLC25A36 ASNS CLTC S100A6 RPL35A TNKS COG5 ACSS2 TAX1BP1 GOLGA4 INSIG1 TRPC4AP ESRP1 NIPSNAP2 MINDY2 MON2 FAM13A ANKHD1 PPARG TMEM123 AVL9
GNAS LCORL LMAN1 RPS24 P4HA1 RAD21 KMT2A AP2B1 SEC63 EIF1 SEL1L CEP95 RLF ARFGEF2 WSB1 SMC4 HMGB2 NAMPT MYL12B ACACA EPCAM ARCN1 TAF1D XPO1 ACBD3
USP3 DNAJC1 S100A10 ZMYM2 CANX BIRC6 SPAG9 TES HLA-C CAMKMT PPIB GLG1 MARCHF6 RPL32 PIAS1 MORF4L2 ACSL3 RPL12 STARD4 CCNI SLC31A1 CLINT1 KLHL24 TRIM2 HMGB1
